Organism: Homo sapiens
Source: KEA3, kinase perturbations GEO library
Content: genes that change after a single kinase is perturbed (GEO study)

Genes (400):
RPSA, PSMB7, DBI, MYL12B, SEC11A, S100A8, PSME1, FBXO6, IFITM1, RPL15, RNF135, MRPS18B, MRPL32, NPTN, COX6A1, MSMO1, ATP6V0B, ATP5MK, TMSB10, PDGFC, RPS4X, UCHL3, STAT1, CALM2, MUC15,
IFI35, IFIT3, ZNFX1, UBE2E1, SF3B6, RPS15A, HIF1A, STAU1, PLSCR1, RPL18AP3, RPS3, UBE2L6, RPL30, ATOX1, SNX3, VDAC2, SDC1, PI3, MCTS1, STAT2, HAT1, YWHAQ, DYNC1I2, LOC100505497, MRPL14,
ATP5PD, BST2, MRPS24, CBX4, PET100, METTL5, MIEN1, MRPS23, RPL26, AIMP2, TRIM22, RSAD2, IFITM2, RPL17, DYNLT1, DDOST, ARPC1A, PIP4K2C, SNRPC, EBAG9, FANCL, PARP12, MRPL22, KRT19, UBE2E2,
ATP5MJ, C2orf69, RPL37A, YWHAZ, PDZD11, NICOL1, SUB1, PDCD10, NDUFA1, MRPS30, TOMM7, RNF114, PLEKHF2, NDUFA13, NDRG1, NDUFA6, SCARB2, UQCRFS1, GIMAP2, MT2A, NBPF15, EIF3K, GAR1, NDUFC2, PARK7,
NACA, RPL12, HMGN4, CD99, IFI44L, EPPK1, NDUFA12, TMEM45A, MTRES1, VPS29, RPL7A, BIRC2, JTB, BRK1, NBPF14, SUMO3, CCL5, POLR2G, RAB11A, LGALS3BP, SHFL, NAGK, DDX60, FAM162A, TAP1,
PIGP, COA3, S100A14, SEM1, BTN3A2, NDUFS5, SMIM26, SFN, CYB5A, LAP3, COX7A2, ECI2, ATP5MC2, PARP9, PSMA6, SQOR, CMC1, RPLP1, IAH1, ROMO1, ACOT13, HERC5, TMEM138, CLIC1, ANXA2,
CALR, TPD52, WDR3, QPRT, KRT6B, TRIL, NBPF10, RAP1B, RAB10, RBCK1, ARPC3, ATP5F1B, ATP6V1F, IRF2BPL, ATP5MG, ACLY, PSMC1, RPL18, MDH1, PGAM1, LOC100505937, PTRH2, MMADHC, MAGEA3, TIMM13,
NUDT9, NDUFB5, GPNMB, OAS2, COX6B1, COMMD8, APEX1, C19orf53, CHMP2A, GGH, RNF149, MRPL34, ANXA2P2, UQCRB, NDUFA8, PSMB9, PLAAT4, ERH, NMI, COX6C, SAMHD1, CSAG3, CSNK2B, NDUFAB1, NDUFS2,
SNRPD2, HEBP2, HMGN3, TMEM123, HLA-C, NDUFB4, HNRNPK, STAP2, RPL21, CYC1, HCP5, SPINT2, SOD1, PRDX5, NARS1, MX2, H3P6, CD24, TLR3, LAMP3, VCF1, MGST1, PSMA1, RNF181, LAPTM4A,
CYP2J2, POMP, RPL36AL, MAPK6, S100A9, CXCL10, BLVRB, RAB5A, PRDX1, HSPA1A, ATP5PO, USP18, PPP1CC, SNX6, COPRS, CYCS, NDUFB9, MRPL36, ATP5ME, ACTG1, NHERF1, PSMG2, GPI, SSR4, GLA,
ADAR, KLHL13, KRT10, MTCH1, EEF1G, RTP4, NDUFS6, DSTN, NOP58, SLIRP, TNFSF10, CSTB, CSRP2, PSMC5, PPCS, CXCL11, ARLN, ISG20, PFN2, DCTPP1, EIF3L, RAC1, OASL, SAMD9, NME7,
C14orf119, PAXIP1-DT, NLRC5, SPCS2P4, HILPDA, RPS15, MRPL51, DTX3L, DYNLRB1, RPL36A, TCEAL4, ALDOA, IARS1, RPS2, PITPNB, PTPRK, BEX3, ERP29, GAPDH, CKS2, EIF2S2, YWHAG, MYD88, NT5C3A, MRPL47,
BOLA3, VEGFA, COMMD1, SERTAD2, GNG5, HMGCS1, CBX1, EIF3H, CD47, FDFT1, EIF3D, COX8A, NME1-NME2, TBCA, DCD, LDHA, KRT17, HLA-G, TREX1, PPA1, DSP, NOL7, DYNLL1, CHCHD1, HINT1,
VPS25, SUMO1, CD81, CKS1B, PCMT1, S100A10, FDPS, SPCS1, PERP, ISCU, IFIT1, TMEM258, OAS1, TAX1BP3, AKR1A1, GGCT, TMBIM4, EMC2, RPS7, SRP14, SNRPF, HNRNPC, NAA20, MYL6, IFITM3,
SCD, MYL12A, CYFIP1, TOB1, PSMB1, IL10RB, METTL23, SCAF8, TM2D2, HLA-J, PSMA5, LAMP2, C6orf62, RPL11, PTTG1, TMEM14C, PSMB3, SNRPD3, MRPS21, RFXANK, TAF7, ADNP, YTHDF1, PSME2, MRPL15,
YTHDF2, TIMM8B, PSMD11, PRXL2A, IFI27, MARCKSL1, GOLPH3, PGK1, RAB6A, PPP1R8, CMPK2, HSPE1, ATP5MF, RPL8, NOP10, CHMP5, LRRC47, PSMD8, ACSL1, COX7A2L, MT1HL1, ENO1, RIGI, DNAJA1, NCKAP1

Set: IGF1R OE HUMAN GSE5225 SAMPLE 2977
